CPC010 MCF7 6H-BRD-A18725729-10.0
Homo sapiens, Enrichr library LINCS L1000 Chem Pert

Set type: genes differentially expressed after treatment with a drug or compound
Resource: https://clue.io/

Up-regulated or higher (47):
- ADCY2 (adenylate cyclase 2)
- ADH5 (alcohol dehydrogenase 5 (class III), chi polypeptide)
- AOX1 (aldehyde oxidase 1)
- APMAP (adipocyte plasma membrane associated protein)
- ASRGL1 (asparaginase and isoaspartyl peptidase 1)
- ATN1 (atrophin 1)
- CCL25 (C-C motif chemokine ligand 25)
- CD84 (CD84 molecule)
- CDC14B (cell division cycle 14B)
- CDC42EP4 (CDC42 effector protein 4)
- CDH3 (cadherin 3)
- CDKN2A (cyclin dependent kinase inhibitor 2A)
- CELA2B (chymotrypsin like elastase 2B)
- CEP104 (centrosomal protein 104)
- CHP2 (calcineurin like EF-hand protein 2)
- CNMD (chondromodulin)
- COL4A3 (collagen type IV alpha 3 chain)
- CRYGA (crystallin gamma A)
- CRYGC (crystallin gamma C)
- CUL9 (cullin 9)
- CYP4A11 (cytochrome P450 family 4 subfamily A member 11)
- DICER1 (dicer 1, ribonuclease III)
- DNAJC9 (DnaJ heat shock protein family (Hsp40) member C9)
- EFCAB11 (EF-hand calcium binding domain 11)
- EML3 (EMAP like 3)
- ENPP1 (ectonucleotide pyrophosphatase/phosphodiesterase 1)
- EPAS1 (endothelial PAS domain protein 1)
- FH (fumarate hydratase)
- GALNT10 (polypeptide N-acetylgalactosaminyltransferase 10)
- HSPH1 (heat shock protein family H (Hsp110) member 1)
- IL6ST (interleukin 6 cytokine family signal transducer)
- ITGA2B (integrin subunit alpha 2b)
- LCN2 (lipocalin 2)
- MACF1 (microtubule actin crosslinking factor 1)
- MBNL2 (muscleblind like splicing regulator 2)
- MELK (maternal embryonic leucine zipper kinase)
- MLN (motilin)
- NR2C2 (nuclear receptor subfamily 2 group C member 2)
- NR2E1 (nuclear receptor subfamily 2 group E member 1)
- PMAIP1 (phorbol-12-myristate-13-acetate-induced protein 1)
- POU5F1P4 (POU class 5 homeobox 1 pseudogene 4)
- PPIA (peptidylprolyl isomerase A)
- PTK2B (protein tyrosine kinase 2 beta)
- REEP4 (receptor accessory protein 4)
- SLC27A3 (solute carrier family 27 member 3)
- SMNDC1 (survival motor neuron domain containing 1)
- TMED10 (transmembrane p24 trafficking protein 10)

Down-regulated or lower (36):
- ABHD2 (abhydrolase domain containing 2, acylglycerol lipase)
- ACO2 (aconitase 2)
- ALDOA (aldolase, fructose-bisphosphate A)
- ANAPC5 (anaphase promoting complex subunit 5)
- APRT (adenine phosphoribosyltransferase)
- ARHGAP28 (Rho GTPase activating protein 28)
- ARSD (arylsulfatase D)
- ASAP3 (ArfGAP with SH3 domain, ankyrin repeat and PH domain 3)
- ASS1 (argininosuccinate synthase 1)
- BRD3OS (BRD3 opposite strand)
- BTBD3 (BTB domain containing 3)
- CACNA1I (calcium voltage-gated channel subunit alpha1 I)
- CCDC81 (coiled-coil domain containing 81)
- CD86 (CD86 molecule)
- CDH6 (cadherin 6)
- CGREF1 (cell growth regulator with EF-hand domain 1)
- CH25H (cholesterol 25-hydroxylase)
- DECR2 (2,4-dienoyl-CoA reductase 2)
- DKK3 (dickkopf Wnt signaling pathway inhibitor 3)
- HOXB8 (homeobox B8)
- ID4 (inhibitor of DNA binding 4)
- ITGB4 (integrin subunit beta 4)
- KDM3A (lysine demethylase 3A)
- KLK13 (kallikrein related peptidase 13)
- KNG1 (kininogen 1)
- KSR1 (kinase suppressor of ras 1)
- NPAS2 (neuronal PAS domain protein 2)
- NRG1 (neuregulin 1)
- PDE4DIP (phosphodiesterase 4D interacting protein)
- TAX1BP1 (Tax1 binding protein 1)
- TBC1D9 (TBC1 domain family member 9)
- TP53BP1 (tumor protein p53 binding protein 1)
- ZNF79 (zinc finger protein 79)
- ZNHIT6 (zinc finger HIT-type containing 6)
- ZSCAN12 (zinc finger and SCAN domain containing 12)
- ZZEF1 (zinc finger ZZ-type and EF-hand domain containing 1)
